CPC007 VCAP 6H-ncgc00188537-01-10.0
Homo sapiens, Enrichr library LINCS L1000 Chem Pert

Set type: genes differentially expressed after treatment with a drug or compound
Resource: https://clue.io/

Up-regulated or higher (24):
DICER1, C11ORF48, LYRM1, CAPRIN1, POLD4, ERLIN1, GGCX, ALDOB, CLN3, TBC1D1, PODNL1, CDHR1, TFDP1, NPM1, CTSL, PTK2B, AASS, BNIP3, DDX28, ERGIC3, SYNGR3, ANK2, ZSWIM1, APOF

Down-regulated or lower (28):
- ADAMTS7 (ADAM metallopeptidase with thrombospondin type 1 motif 7)
- ASB4 (ankyrin repeat and SOCS box containing 4)
- CALHM2 (calcium homeostasis modulator family member 2)
- CDC42BPA (CDC42 binding protein kinase alpha)
- CDC5L (cell division cycle 5 like)
- COPB2 (coat protein complex I subunit beta 2)
- CREBBP (CREB binding lysine acetyltransferase)
- CREBZF (CREB/ATF bZIP transcription factor)
- DDX3X (DEAD-box helicase 3 X-linked)
- DENR (density regulated re-initiation and release factor)
- DIMT1 (DIM1 rRNA methyltransferase and ribosome maturation factor)
- DNPH1 (2'-deoxynucleoside 5'-phosphate N-hydrolase 1)
- EPS8L2 (EPS8 signaling adaptor L2)
- FBXO11 (F-box protein 11)
- FERMT2 (FERM domain containing kindlin 2)
- GINS3 (GINS complex subunit 3)
- GPR161 (G protein-coupled receptor 161)
- GZMK (granzyme K)
- H4C4 (H4 clustered histone 4)
- IKBKB (inhibitor of nuclear factor kappa B kinase subunit beta)
- KYAT3 (kynurenine aminotransferase 3)
- MAPKAPK2 (MAPK activated protein kinase 2)
- NR5A2 (nuclear receptor subfamily 5 group A member 2)
- NUS1P3 (NUS1 pseudogene 3)
- RECK (reversion inducing cysteine rich protein with kazal motifs)
- SPAG7 (sperm associated antigen 7)
- TRAPPC6A (trafficking protein particle complex subunit 6A)
- ZNF451 (zinc finger protein 451)
